Gene list: BRD-A67552655_oxiranecarboxylic acid, 2-[6-(4-chlorophenoxy)hexyl]-, ethyl ester- [cas]_VCAP_24.0_h_10.0_um
Species: Homo sapiens
Database: Harmonizome dataset LINCS L1000 CMAP Signatures of Differentially Expressed Genes for Small Molecules
Set type: small molecule perturbation
Association: gene-small molecule associations by differential expression of gene following small molecule perturbation
Measurement: gene expression by L1000 assay

Increased expression (33):
1060P11.3 ADD3 ATF3 AZIN1 CAST CHN1 CX3CR1 CXADR DENND2D DPT EMP1 FCGBP FGFR2 H1-0 HSPA2 KCTD12 MMD MME MMP1 MMP19 MUC16 PCK1 PHKG2 PIK3CA PRSS21
SERPINA1 SERPINA6 SERPINB2 SGCE SPAG16 SRPX2 TCTN1 TUBB2A

Decreased expression (26):
AKAP8 RPS6KA1 PROM1 TARP STOM TMSB15A ATP1B1 EGR2 ALDH2 FUT8 PLK2 CYP1B1 LUM GULP1 HDDC2 ANK3 TMEM158 MRPS2 MSN ID4 CSGALNACT1 SLC47A1 TGM2 ME1 NEFH
ATP8A1
